Set: BRD-A20697603_598226_NEU_24.0_h_10.0_um
Species: Homo sapiens
Database: Harmonizome dataset LINCS L1000 CMAP Signatures of Differentially Expressed Genes for Small Molecules
Set type: small molecule perturbation
Association: gene-small molecule associations by differential expression of gene following small molecule perturbation
Measurement: gene expression by L1000 assay

Increased expression (69):
1060P11.3, ANXA1, AQP3, ASS1, ATAD2, BAG3, CAV1, CHI3L1, CHORDC1, COL1A2, COL3A1, CRISP3, CSRP1, CTSZ, CXCL14, CXCL8, DHRS2, DNAJB1, DSP, DUSP6, EGR1, EMP1, ESR1, FKBP11, G0S2,
GCLC, GCLM, GEM, GNG11, GPR88, HMOX1, HSPA1A, HSPA6, HSPB1, HSPH1, IFRD1, IGHD, IGHM, IGKC, IGKV4-1, IGLV2-23, JCHAIN, KIF14, KRT19, KRT4, LCN2, MAFF, MAP2K3, MMP9, MTHFD2,
NET1, PDGFA, PERP, PPL, PPP1R15A, PSMD5, RRS1, S100A10, S100A7, S100A9, SOD2, SPRR3, SYNE3, TFAP2C, TPBG, TPD52, TPD52L1, TWIST1, ZFAND5

Decreased expression (82):
HBB, SMARCA4, SLC4A4, FABP7, DES, BASP1, ACTC1, CDKN1B, TIMM9, ALCAM, FGF13, RPS4Y1, MAB21L2, MET, CDK4, NIPSNAP1, SYT1, TIMM17B, CDC20, MAGED1, CYFIP2, PLCB4, RETREG2, MFAP5, VCAN,
WDR13, ZFPM2, STXBP1, PTPRD, EPHB2, CIRBP, FADS1, STK25, TLE4, MAP4K4, PIP4K2B, TUBB, FAM171A1, ADO, NREP, AKT1, NETO2, SCAND1, SIDT2, STMN2, VAT1, HOXB7, MLLT11, GSTP1, TGFBI,
ADCY1, CKB, GPX1, PSMB5, PLAGL1, TOX3, DRAP1, GALC, SHC1, MAP1B, PROM1, CNDP2, MARCKSL1, BEX1, CADM1, ZBTB18, DPYSL3, TIMM8B, ZMYND8, EPHA3, PXDN, RASSF2, REEP1, SOX4, TCAF1,
FOXN3, FZD7, CCNI, PPP2R1A, BTBD3, PRDX2, PPP3CA
